Set: Mephenesin
Species: Homo sapiens
Database: Enrichr library LINCS L1000 Chem Pert Consensus Sigs
Set type: genes differentially expressed after treatment with a drug or compound
Resource: https://maayanlab.cloud/sigcom-lincs/#/Download

Up-regulated or higher (246):
NPTX1, MN1, PLAT, LEFTY1, CST3, SOX2, ZNF160, HNRNPH1, HHEX, CDKN2C, EPHA4, ALPK1, CYBB, FNBP1L, TBC1D8, COPS7A, MRPL19, ATP5MG, CCK, PAK1, AMBP, FGFR1, ALCAM, CXADR, ERLIN2,
NOTCH1, NTRK2, ASRGL1, CUX2, HOXB2, SCGB1A1, NPIPB3, TFRC, ID3, KCTD12, SIRPA, ZBTB20, SERPINA1, COL9A3, TBX2, HEY1, PBX3, ACSBG1, SGK1, CDC42SE1, CA2, ARAP3, MECOM, MSMB, UBQLN4,
C5AR1, RPL26, TBX3, PDE8B, MNAT1, RCN2, PGC, RNASE3, COX7B, FBXW12, CDV3, MAGEA6, PRKAR2B, SORBS3, PBX1, EPHB2, EMX2, ATP8B1, JAG1, CMTM6, LMO2, ORM1, CD36, LOXL2, TRIM44,
NRGN, TTYH1, DEFA4, HOXB6, CES1, RGS1, DBI, GTF2H3, EGF, ALDH1L1, VOPP1, ZNF586, FABP5, COTL1, AHCYL1, MAST4, CSTA, SELENOP, CORO1A, PAH, SPN, ATP1A2, S100A2, GPX1, SPINK2,
PUS7, MGLL, PDGFRL, OPHN1, CAMP, PCSK1, AKR7A2, CHKA, NTAN1, HBB, EPCAM, CLU, TCIM, EIF5A, CADM1, DLD, ACAT2, SPARCL1, GPR137B, ECHDC2, SCNN1A, PLPBP, HAUS2, LAPTM5, COL4A5,
ALB, RNASET2, AGR2, SIX1, FAM131A, ZNF587, LXN, UCP2, TAOK1, RPL35A, CCDC86, PDPK1, GPC3, TBP, BTBD1, APOH, SRRM1, CLDN10, TNFSF13, ADIPOQ, CBX6, LCN2, NUTF2, MS4A6A, PTHLH,
MMP7, SPHK1, F3, SLC14A1, RHOBTB3, G0S2, TYROBP, RNF167, MPZL2, ZNF652, FAM107A, GLIPR1, IDH1, SLC15A2, MEIS1, GJA1, DEFB1, BASP1, ATP6V1D, VPS35, LRRC17, KCNJ16, FOXF1, CYP4B1, BPIFA1,
FBXO2, S100A9, CLEC7A, TLR4, ZNF611, PRR7, CHST1, NOTCH2NLA, ZNF512B, LYPD1, NDUFAB1, NR2F2, ABCB6, GOT2, ALDH4A1, CILP, SRGN, PLIN1, VWF, NACC2, FABP4, ZBTB16, NCF2, MSRB1, SPOCK1,
CXCL14, CDC42, ADIRF, ZNF721, HOXB5, DDX42, C3, RASSF2, SLC7A11, RNASE6, HCLS1, CTSH, PRKACB, SLC1A2, ASCL1, TF, PSTPIP2, HP, TACC1, SETD3, S100P, RBBP8, GNAS, MAGEA3, AR,
POLDIP2, MAPT, AFP, FADS1, DHRS2, RAC2, KLHDC2, LPXN, DIP2A, OLFM1, CCN5, PDLIM7, MUC16, CD9, KYNU, RBP4, NUAK1, NR2F1, PRR11, SERPINF1, AGT

Down-regulated or lower (246):
SFRP1, SGPP1, NR3C1, GCNT3, STMN2, IL32, TSPAN13, EMP3, SLC6A15, GZMB, INHBA, PTP4A3, PCSK6, GZMH, SMPDL3A, SNRPA, HSPG2, TMX4, SEPHS1, ARHGAP12, TPD52, CLIC4, UAP1, KRT16, TMPRSS2,
KLK5, CEBPG, DSG3, ATP2B1, TTN, MYO1B, NT5E, AKT3, NRIP1, KRT14, PLXND1, TIMM9, UBE2C, PI3, STK26, HDGFL3, PRPH, GNG12, OAS2, AGTR1, PRSS8, SLC67A1, CAPNS1, ANKRD28, ABCC3,
STAT4, TXNIP, AKR1B10, TBCB, EFHD1, MAOB, POLR2I, GOLM1, CXCL5, PSMD3, COXFA4L2, PTGES, AMMECR1, SCN3A, CAPN2, SHC1, DIP2C, NCOA2, KLK10, FEM1C, PRTN3, OGFOD3, PHLDA1, KIFAP3, COCH,
NELL2, CD8A, VCP, TM4SF4, EIF1, XK, CD34, CALD1, TBCD, TFB2M, DIPK1A, PAX5, CDC45, SLC2A1, AKR1C3, SLC16A1, IGSF3, TMSB15A, OGA, PBXIP1, GALNT10, NMT2, FCRL2, COL1A2, CAMTA1,
KRT81, EFEMP1, ASNS, DSP, SQLE, NID2, ABI1, SERPINE2, RCAN2, S100A10, OPN3, MZB1, TGM3, SERPINB1, JUP, ETV1, SLC7A5, UGT8, F2RL1, SLC25A46, HLA-DQA1, MALL, CTSV, TECR, LGALS4,
POU2AF1, STAM, CPEB1, PLAAT3, BCHE, YME1L1, MSRB2, NNT, NMU, CD200, GLS, PRF1, TNFRSF21, SIGIRR, RNF128, LGALS3BP, SPRR1A, TARP, RHCG, DEPTOR, XCL1, CRIP1, PGRMC2, SYNM, WDTC1,
SLC39A14, NEFM, CRIP2, ZDHHC11, ANO1, LY6E, PARP2, S100A7, LEF1, CNOT4, PTER, SVIL, HLA-DOB, GATA6, VEGFA, EPHA3, PCSK5, TSPAN4, POU4F1, TSPAN7, NKG7, CASP10, HPGD, CASK, LEPROT,
CCL5, STAP1, IL2RG, SERPINB4, DPP4, UBE2S, CD151, CPM, COQ8A, SLC3A2, GZMA, TWF1, TMEM41B, REEP5, HMGCS1, LUM, DHRS1, PAM, CANT1, RBM34, IFITM1, HEPH, LAD1, CD55, TMEM176A,
NSG1, SUN1, RBM22, SIRT3, DERL1, KLK13, FAM3C, TNFAIP8, GZMK, GTF2I, ITGB1, PUF60, TFF2, FKBP11, ETFB, SMAGP, SPRR2B, TNFRSF12A, NUPR1, GNLY, DUSP5, SLN, RPP38, RRAS2, CCN1,
AEBP1, APLNR, HMGN3, CA12, MXI1, COL3A1, TRAPPC3, TAGLN2, DDIT4, NFKBIB, OPTN, PTPRZ1, FXYD5, ECM1, CDH3, GALNT7, AQP3, BAG3, ECH1, ACVR1B, CIT
